# Bubr1 Allelic Mva Progeria GSE134781 1

Organism: Mus musculus
Source: Enrichr library RNAseq Automatic GEO Signatures Mouse
Set type: genes differentially expressed between conditions of a GEO RNA-seq study

Up-regulated or higher (250):
Abra, Acot2, Adamts10, Adgrl1, Ahcyl, Akr1c14, Aldh1l2, Alkbh8, Ankrd28, Ankrd33b, Ankrd46, Aqp1, Arhgap5, Asb13, B230219D22Rik, BC002163, BC003331, BC005561, BC023105, Bclaf1, Bend7, Bmpr1a, Cacna2d1, Cat, Cbfb,
Ccdc50, Ccdc66, Ccnt2, Cd2ap, Cd3e, Cep295, Cep68, Clic5, Cmya5, Cped1, Cpne1, Cpt1a, Csrp3, Cyp39a1, Ddx3y, Dip2c, Dmd, Dpp8, Dpysl5, Eif3j2, Eif4g3, Enah, Endov, Entpd5, Etl4,
Exoc4, Fan1, Farp2, Fbxo45, Fcho2, Fech, Fgf1, Fgf11, Filip1l, Flnc, Fmr1, Foxn3, Fyco1, Gbp9, Gdf5, GM10040, Gm10709, Gm12191, Gm13841, Gm14288, Gm14295, Gm14305, Gm14325, Gm14326, Gm14403,
Gm14410, Gm14567, Gm15459, Gm17132, Gm19065, Gm2004, Gm21596, Gm21811, Gm28437, Gm28661, Gm38393, Gm42669, Gm4724, Gm4841, Gm6685, Gm6829, Gm7276, Gm7367, Gm7993, Gm8210, Gm8424, GM9864, Golga3, Gorasp1, Gzf1,
H2af-ps2, H2bc12, Hdac5, Hemk1, Homer1, Hspb7, Igf2, Iigp1, Itga1, Itsn2, Jph1, Kcnab1, Kcnma1, Kdm6b, Klhl24, Klhl7, Kmt2e, Lgals8, Lmcd1, Lpgat1, Lrrc52, Lypla1, Lyst, Man2a2, Map4k5,
Mapkbp1, Marchf6, Mau2, Mbnl1, Med1, Med12, Mfap1a, Mgll, Mims1, Mocs1, mt-Atp6, mt-Co1, mt-Cytb, mt-Nd1, mt-Nd2, mt-Nd3, mt-Nd4, mt-Nd4l, mt-Nd5, Mtmr10, Myh6, Mysm1, Napb, Narf, Nefh,
Nfic, Nin, Noct, Nr2c2, Nr4a3, Nrap, Nt5c1a, Nudcd3, Ocel1, Optn, Pals1, Pcna-ps2, Pde4d, Pde4dip, Pdpr, Pdzrn3, Peg3, Per2, Pgm2l1, Phf20, Phf20l1, Phtf2, Pkia, Pkn1, Pkn2,
Pla2g4e, Rbp7, Ppfibp1, Ppt1, Prxl2c, Ptprm, Pyroxd2, Rapgef5, Rbm41, Rev3l, Rnf168, Rock2, RP23-74O12.8, RP24-560O24.2, Rpl3-ps1, Rps3a2, Rps3a3, Rrm2b, Scyl3, Sec31b, Sema3c, Sepsecs, Serpina1b, Sgcd, Sik2,
Slc12a6, Slc1a3, Slc20a2, Slc28a2b, Slc38a6, Slc9a7, Sms-ps, Snx13, Sox12, Sp3, Spag9, Sptb, St3gal2, Stag2, Sugp2, Synj2, Tacc2, Tet2, Tiam2, Tirap, Tlcd2, Tmco4, Tmed8, Tmem184c, Tmem65,
Togaram1, Trappc12, Trpm7, Ttc28, Txlnb, Ube2d-ps, Ubxn2a, Ucn, Ucp3, Usp28, Usp34, Utp18, Uvssa, Vezf1, Wnt16, Wwp1, Xirp1, Zbed6, Zfp106, Zfp612, Zfp654, Zfp715, Zfp966, Zfp973, Zyg11b

Down-regulated or lower (250):
Limd1, Ptges3l, Ak1, Tsen34, Zcrb1, Exosc9, Scamp3, Scamp4, Ift27, Hfe, Pcolce, Asb2, Capg, Chchd10, Prkcd, Pik3cd, Htra1, Nrep, Fez1, Mccc1, Aph1c, Ebpl, Pla2g7, Eepd1, Bcap31,
Mmp14, Dusp8, Cd248, Cacna2d4, Sfrp2, Dad1, Rcn2, Samd10, Psme1, Cadm1, Tmem192, Tmem258, Ndufs5, Them6, Golga7b, Phyhd1, Wdr83os, Dynll2, Hspb1, Ndufaf1, Ccm2, Sdc4, Slc15a4, Igfbp6, Rnpep,
Lancl1, Trappc2l, Ssc5d, Ddx47, Ubxn1, Eif3f, Lrrc30, Cmss1, Gm10032, Pnkd, Fn3k, Bin1, Apod, MARC2, Lix1l, Rtl8b, Adamts8, Rims4, Cmbl, Jph2, Ccrl2, Cd59b, Cpne2, Ndufa12, Plekhb1,
Adgre1, Tecr, Lmod3, Xkrx, Ckmt2, Tma7, Pgk1, Bscl2, Ppp1r3e, Mif, Cyb5d2, Cbr2, Mapre3, Cpq, Slc33a2, Rps11-ps2, Ces1d, Wdr83, Perp, Cited4, Dguok, Zc3h8, Ap1s1, Fkbp9, Cd27,
Sfn, Tmem9b, Rangrf, Gsta4, Nek5, Mpzl3, Trappc1, Eipr1, Comtd1, Gas1, Osbpl10, Pdgfb, Lrtm2, Akr1e1, Creb3l1, Ap4s1, Dusp26, Anxa11, Emid1, Dglucy, Anxa5, Rps7, Gsdme, Rchy1, Gpx1,
Rtraf, Sbk2, Srf, Prr15, Hmgb1, GM15440, Prr13, Mlh1, Tafa5, Adhfe1, Mmp2, Rbfa, Tomm6, Hspb3, Ifitm10, Il11ra1, Acsl3, Babam1, Ifit3b, Spryd7, Nodal, Spry1, Rasd2, Rps6-ps4, Ntmt2,
Gtf2h4, Prkag2, FUT10, Nudt6, Rasa4, Mea1, Sec61b, Msrb1, Hjurp, Lgals1, Oxct1, Gamt, Nme6, Zfp423, Rpl29, Tbc1d4, Tmem238, Nenf, Rcn3, Eif5a, Dnajc17, Cpxm1, Ahcy, Dhrs7, Srpk3,
Cmtm7, Popdc2, Chd9, Tmem158, Cmtm8, Sorl1, Ivd, Ecm1, Ly6e, Rpl30, Nek6, Amd1, Tmem208, BC031181, Poc1a, Shisa4, Scx, Ppid, Nabp1, Dbi, Mvb12a, Rmi2, Cpz, Tomm34, Marcks,
Cacng7, Hoxd9, Ly6g6d, Smim26, Plbd1, Spns2, Cpxm2, Ublcp1, Zmat2, Yipf2, Smox, Cuta, Ccnk, Rps12-ps3, Plekhb2, Acss2, Smtnl2, Ggct, Parp3, Cnbd2, Aldh18a1, Cyp2e1, Cyp2f2, Slirp, Tmem109,
Lrfn3, Sox18, Alg3, Ifitm2, Ccdc43, Grn, Tnnc2, Hspa8, Uqcc3, Bmyc, Sfr1, Creld1, Schip1, Slc16a9, Gadd45gip1, Miga1, Emc6, Psmb5, Ccdc25, Cox5a, Clu, Rpl22l1, Apobec3, Actr1a, RP23-354L15.1

Study: GSE134781
